Organism: Homo sapiens
Source: Enrichr library LINCS L1000 Chem Pert
Set type: genes differentially expressed after treatment with a drug or compound
Resource: https://clue.io/

Up-regulated or higher (47):
- AMIGO2 (adhesion molecule with Ig like domain 2)
- AREG (amphiregulin)
- ASPN (asporin)
- AZGP1 (alpha-2-glycoprotein 1, zinc-binding)
- CAMK2N1 (calcium/calmodulin dependent protein kinase II inhibitor 1)
- CCL20 (C-C motif chemokine ligand 20)
- COL10A1 (collagen type X alpha 1 chain)
- COL11A1 (collagen type XI alpha 1 chain)
- COL8A2 (collagen type VIII alpha 2 chain)
- CYP1B1 (cytochrome P450 family 1 subfamily B member 1)
- CYTH1 (cytohesin 1)
- EGR3 (early growth response 3)
- EIF4G1 (eukaryotic translation initiation factor 4 gamma 1)
- EMP1 (epithelial membrane protein 1)
- GADD45B (growth arrest and DNA damage inducible beta)
- GNB5 (G protein subunit beta 5)
- GREM1 (gremlin 1, DAN family BMP antagonist)
- H4C3 (H4 clustered histone 3)
- IER2 (immediate early response 2)
- INHBA (inhibin subunit beta A)
- IQGAP1 (IQ motif containing GTPase activating protein 1)
- ITGB5 (integrin subunit beta 5)
- ITGBL1 (integrin subunit beta like 1)
- KLF10 (KLF transcription factor 10)
- LIMCH1 (LIM and calponin homology domains 1)
- MANSC1 (MANSC domain containing 1)
- MAP4K4 (mitogen-activated protein kinase kinase kinase kinase 4)
- MBP (myelin basic protein)
- PHACTR2 (phosphatase and actin regulator 2)
- RPS4Y1 (ribosomal protein S4 Y-linked 1)
- SFRP4 (secreted frizzled related protein 4)
- SLC26A2 (solute carrier family 26 member 2)
- SON (SON DNA and RNA binding protein)
- STAG2 (STAG2 cohesin complex component)
- STK38L (serine/threonine kinase 38 like)
- SULF1 (sulfatase 1)
- THBS1 (thrombospondin 1)
- TMC5 (transmembrane channel like 5)
- TMPO (thymopoietin)
- TNFSF10 (TNF superfamily member 10)
- TP53 (tumor protein p53)
- TRIM22 (tripartite motif containing 22)
- TSPAN8 (tetraspanin 8)
- TTC3 (tetratricopeptide repeat domain 3)
- WDTC1 (WD and tetratricopeptide repeats 1)
- WNK1 (WNK lysine deficient protein kinase 1)
- ZNF586 (zinc finger protein 586)

Down-regulated or lower (41):
- CHORDC1 (cysteine and histidine rich domain containing 1)
- CCL17 (C-C motif chemokine ligand 17)
- CA1 (carbonic anhydrase 1)
- DDIT4 (DNA damage inducible transcript 4)
- KLF4 (KLF transcription factor 4)
- CBS (cystathionine beta-synthase)
- HMGCS1 (3-hydroxy-3-methylglutaryl-CoA synthase 1)
- BNIP3 (BCL2 interacting protein 3)
- CCDC86 (coiled-coil domain containing 86)
- ADAMTS1 (ADAM metallopeptidase with thrombospondin type 1 motif 1)
- P4HA2 (prolyl 4-hydroxylase subunit alpha 2)
- TMEM176B (transmembrane protein 176B)
- CLU (clusterin)
- COL9A3 (collagen type IX alpha 3 chain)
- TFRC (transferrin receptor)
- ARHGAP29 (Rho GTPase activating protein 29)
- ENO1 (enolase 1)
- PLPP3 (phospholipid phosphatase 3)
- HK2 (hexokinase 2)
- KRT13 (keratin 13)
- LOC100505650
- COL6A2 (collagen type VI alpha 2 chain)
- EIF5 (eukaryotic translation initiation factor 5)
- IGFBP3 (insulin like growth factor binding protein 3)
- TFF3 (trefoil factor 3)
- MRPL19 (mitochondrial ribosomal protein L19)
- PRKCA (protein kinase C alpha)
- FAM162A (family with sequence similarity 162 member A)
- KHDRBS3 (KH RNA binding domain containing, signal transduction associated 3)
- ZIC1 (Zic family zinc finger 1)
- HMOX1 (heme oxygenase 1)
- ZNF185 (zinc finger protein 185 with LIM domain)
- MUC4 (mucin 4, cell surface associated)
- KCNJ16 (potassium inwardly rectifying channel subfamily J member 16)
- BZW2 (basic leucine zipper and W2 domains 2)
- PGM1 (phosphoglucomutase 1)
- PSMD12 (proteasome 26S subunit, non-ATPase 12)
- MAN1A1 (mannosidase alpha class 1A member 1)
- SKIC8 (SKI8 subunit of superkiller complex)
- PAX8 (paired box 8)
- HSPA6 (heat shock protein family A (Hsp70) member 6)

Set: LJP009 HA1E 24H-GSK-1059615-0.04
